Set: Spontaneous Hepatocellular C3Heb Fej GSE101818 1
Species: Mus musculus
Database: Enrichr library RNAseq Automatic GEO Signatures Mouse
Study: GSE101818
Set type: genes differentially expressed between conditions of a GEO RNA-seq study

Up-regulated or higher (250):
2010003K11Rik, 9030619P08Rik, Abcd2, Abhd5, Acsl5, Adcy1, Adprh, Afp, Ahnak, Ak7, Akr1b1, Akr1b8, Anxa1, Anxa2, Aph1b, Apoa4, Apoc2, Apom, Aqp8, Arhgef9, Arl2bp, Armcx2, Arpc1b, Arsg, Atp5if1,
Atp6v0d2, Bambi, BC048546, BC089597, Bcl10, Bcl2, Bco1, Bok, Btg2, Btg3, CAAA01147332.1, Calml4, Casp12, Casp4, Cav2, Cavin2, Ccdc69, Ccdc71l, Ccnd1, Ccng2, Cd14, Cd63, Cda, Cdc42ep5, Cdca4,
Cdk1, Cdkn1a, Cdkn2c, Cela1, Cenpa, Ces2c, Ces2e, Chaf1b, Chka, Chlsn, Chmp2b, Chmp4c, Chrna4, Cidec, Cks1b, Cldn1, Cldn14, Clec7a, Clint1, Col3a1, Col4a5, Ctps2, Cyp39a1, Cyp51, Dbndd2,
Dcbld1, Desi2, Dntt, Dok4, Dpt, Dusp6, Dynll1, Egr1, Eif1a, Elovl5, Exoc3l4, Fabp4, Fabp5, Fam114a1, Fam171b, Fam81a, Fgf21, Fkbp11, Gale, Gask1a, Ggct, Gimap8, Glipr1, Glipr2, Gls,
Gm15982, Gm4149, Gm6166, Gm8893, Golt1b, Gyg1, H1f2, H2-Q1, Hao2, Hes1, Hhat, Hilpda, Hmgcs1, Hspa12b, Icam2, Id1, Id2, Ier2, Ifi27l2b, Ifngr1, Igfbp1, Igkv4-57, Il17rd, Il33, Impa2,
Junb, Kazald1, Mpp1, Klf4, Klf6, Klhl13, Klk1b4, Lcn2, Ldaf1, Ldhb, Leprot, Lgals1, Lpl, Lrfn3, Ly6d, Macir, Mad2l1, Mbip, Mdfic, Mpzl1, Mtmr11, Mvd, Mvk, Mycl, Nab2,
Nbdy, Nfe2, Nipal1, Nlrp12, Nsdhl, Nt5e, Nudt21, Nupr1, Nxpe5, Osgin1, Pde6d, Pdk4, Pdp1, Pdrg1, Pdzk1ip1, Pea15a, Phc2, Plet1, Plin2, Plpp2, Plscr1, Plxnb1, Pnpla5, Pold4, Ppic,
Psat1, Psd4, Qpct, Rab23, Rad18, Rasgrp2, Rbp1, Rcn2, Rdh11, Rell1, Rhoc, Rhod, Rnf125, Rnf144a, Rnf225, Rragd, Rtn4, S100a11, S100a6, S1pr3, Cd36, Selenom, Septin5, Serpinb6b, Sertad1,
Aig1, Sgsm1, Siral2, Ska2, Slc16a11, Slc18b1, Slc22a29, Slc25a30, Slc38a6, Lat2, Slpi, Smagp, Smco4, Smim3, Smoc2, Smo, Acat2, Sparc, Spon2, Sqle, Srd5a2, St8sia4, Syt12, Tagln, Tc2n,
Tceal8, Ten1, Tff3, Tmem165, Tmem263, Tmem45b, Tmem71, Tmsb10, Tnfaip8l1, Tnfrsf12a, Tnfsf13, Tnfsfm13, Tpm1, Tpm4, Trim68, Trip13, Tsc22d4, Tstd1, Tubb2a, Tuft1, Twf2, Ubald2, Unc119, Vnn3, Wfdc15b

Down-regulated or lower (250):
2610021A01Rik, A930004D18Rik, Abcc6, Ablim2, Ablim3, Acot1, Acsm1, Acsm5, Adam11, Adamts7, Adora1, Aifm3, Alas1, Ankrd33b, Anks4b, Aox1, Aox3, Ar, Por, Arhgap42, Arhgef26, Arhgef37, Asgr2, Tat, Atosa,
Atrnl1, B4galt5, Bcl7a, Bmf, C1ql4, C2cd2, Ca11, Ca14, Cd163, Ces1d, Ces1e, Ces1f, Ces1g, Ces2a, Cfap53, Chrnb2, Ciart, Cipc, Cmah, Col25a1, Col27a1, Colgalt2, Coq10b, Corin, Cpa6,
Cplane1, Cps1, Cpsf4l, Cry2, Csad, Cspg5, Csta2, Cyfip2, Cyp26a1, Cyp26b1, Cyp27a1, Cyp2c37, Cyp2d34, Cyp2e1, Cyp2u1, Cyp4f15, Cyp7a1, Cyp7b1, Cyp8b1, Cyth1, Daam1, Dact2, Dclk3, Dclre1a, Ddhd2,
Dhrs7l, Dhtkd1, Dmrta1, Dop1b, Dpy19l3, Dpyd, Eaf2, Eefsec, Enpep, Hlf, Ephx1, Ero1b, Esrrb, Etnppl, Extl1, F830016B08Rik, Fam13a, Farp2, Fbxo40, Fbxw19, Fgf1, Fmo1, Fmo5, Rufy3, Gabbr2,
Galc, Ggt6, Gjb2, Glcci1, Glt1d1, Glyctk, Gm15429, GM17555, GM17615, GM21750, Gm42718, Gm44911, Gna14, Gpat4, Gpr12, Gpr155, Gsta2, Gtpbp4-ps1, Helb, Hhip, Hhipl1, Homer2, Hpd, Hps4, Hsd3b2,
Hsd3b3, Hspb1, Hyal1, Ido2, Ifi213, Igfals, Ildr2, Inhbc, Inhbe, Inpp5a, Jade1, Jph1, Kalrn, Kcnk10, Kcnk5, Kctd15, Klf1, Lactb, Lama1, Lipc, Lrit1, Lrit2, Lrtm1, Lzts3, Mafb,
Mapk4, Marcksl1-ps4, Mast3, Me3, Med12l, Mfn2, Mfsd2a, Mmd2, Mpdz, Mtmr10, Mtss1, NAT6, Nebl, Nlrp6, Nox4, Npr2, Nr1h5, Ntrk2, Obp2a, Olfm3, Or2ag2b, Orm3, P4ha2, Pah, Pard3b,
Pde3b, Pdilt, Pdpr, Per2, Per3, Pgap1, Phf11c, Pik3r1, Pitpnc1, Pla2g12a, Plekhb1, Pnpla1, Ppm1k, Ppm1l, Prkaa2, Prlr, Prodh, Ptk2b, Ptprd, Ranbp3l, Rap2a, Ric3, Ripor2, Rnf152, S1pr5,
Scarb2, Scnn1a, Sec31b, Sema3e, Serpina4-ps1, Sfxn5, Skint4, Slc15a5, Slc17a8, Slc22a28, Slc25a23, Slc25a51, Slc26a1, Slc29a1, Slc35e2, Slc35e3, Slc39a2, Slc46a3, Slc4a9, Slco2b1, Snhg11, Sord, Sox12, Srd5a1, Srebf1,
Steap2, Sult5a1, Susd4, Syde2, Syt3, Tbc1d4, Tef, Tfr2, Tlr5, Tmem131l, Tmem86b, Tpcn1, Trip4, Trp53inp2, Tsku, Tspyl4, Ugt1a6a, Ugt1a6b, Usp2, Vwce, Whamm, Xylb, Zfp385b, Zfp445, Zkscan7
